# Bromebric-Acid

Organism: Homo sapiens
Source: Enrichr library LINCS L1000 Chem Pert Consensus Sigs
Set type: genes differentially expressed after treatment with a drug or compound
Resource: https://maayanlab.cloud/sigcom-lincs/#/Download

Up-regulated or higher (246):
ABCB6, ABCC1, ABCC2, ABCG2, ABHD3, ABHD4, ABHD6, ABLIM1, ADM, AHSA1, AKR1B10, AKR1C1, AKR1C2, AKR1C3, ALAS1, ALDH1A1, ALDH3A1, ALDH5A1, ARG1, ASPH, ATP6V1D, BAG2, BANK1, BCAS4, BCAT1,
BGN, BLNK, BLVRB, BMP7, C1S, C5AR1, CA12, CASP2, CBR1, CBR3, CD163, CD19, CD22, CD36, CD37, CD72, CD79A, CD79B, CEACAM6, CEBPB, CEMIP, CEPT1, CES1, CFI, CHI3L2,
CLEC2B, CLU, COL6A3, COLEC12, CP, CPS1, CPT1A, CR2, CRISP3, CX3CR1, CYBB, CYP4F11, DHDDS, DKK1, DKK4, DLD, DNAJC2, EEF1A2, EIF2S3, EIF5A, EMC3, ENPP1, EPHX1, ESR1, F13A1,
FBN2, FGG, FOXJ3, FOXO1, FTH1, G6PD, GBE1, GCH1, GCLC, GCLM, GJA1, GLRX, GLTP, GLUL, GMDS, GNL3L, GPX2, GSR, HBB, HDDC2, HELLS, HGD, HHEX, HMGCS1, HMOX1,
HNRNPL, HSPA1A, HSPA8, HSPB8, IFI6, IFRD2, IGF2BP3, IGFBP5, ISG20, ITGAE, KCNE4, KEAP1, KMO, KYNU, LAMA4, LAT2, LBP, LEF1, LIMD1, LIMS1, LMO2, LPIN1, LRP8, LRRC17, LTB,
LY96, LYZ, MAFB, MAGEA3, MAX, MCUR1, ME1, MFAP3L, MLLT11, MS4A1, MTUS1, NAMPT, NCOA3, NOTCH3, NPL, NQO1, NQO2, NR0B1, NRCAM, NRN1, NUCB2, NUDT9, NUTF2, OAS1, ODC1,
P2RX5, PAX5, PCLAF, PDGFD, PDGFRL, PF4, PFN2, PGD, PIK3C2B, PIR, PON3, PPBP, PPDPF, PPP3R1, PRAME, PRDX1, PRDX6, PRF1, PRKACB, PRKD3, PSMA3, PSMD1, PSMD11, PSMD12, PTCH1,
PTPRCAP, RAB29, RAB5IF, RAB8A, RBBP5, RFTN1, RGL1, RGS13, RGS16, RGS5, RHOH, RNASET2, ROBO1, RPP14, RRAS2, RRM2, RRP12, RRP15, S100A12, S100A9, SELENOP, SERPINB2, SHCBP1, SLC16A6, SLC1A1,
SLC25A20, SLC2A5, SLC35D1, SLC39A8, SLC7A11, SNAPC5, SOBP, SORL1, SPARCL1, SPP1, SQSTM1, SRPRB, SSR3, STEAP1, STT3A, SULT1A1, SWAP70, TALDO1, TCF4, TDO2, TENM1, TFPI, THBS2, TIMM9, TM9SF3,
TNFRSF1A, TRIM16, TSPAN8, TTPAL, TWIST1, TXNRD1, UBE4A, UCHL1, UCP2, UGDH, VAMP1, VNN1, VNN2, VWF, WDR43, WT1, ZFP36, ZIC1, ZMAT3, ZNF512B, ZNF91

Down-regulated or lower (248):
A2M, ACOT7, ACOT9, ACP5, ACTA1, ACTC1, ACTN1, ADIRF, ADO, ADORA2B, AHNAK2, AKT3, ALDH1A3, ALDH7A1, ANKRD10, ANO1, ANPEP, ANXA3, AREG, ARFGAP3, ARMCX1, ARMCX2, AXL, BACE2, BHLHE40,
BSG, BST2, BTBD3, BTG3, CA2, CALD1, CAMKK2, CAPG, CASP1, CAVIN3, CCND2, CCNG2, CDC42EP3, CDH1, CDH3, CDK8, CETN2, CHRDL1, CKB, CLC, CLDND1, COL17A1, CREB3L2, CRLF1, CX3CL1,
CXADR, CXCL10, CXCL11, CXCL9, DACH1, DAPK1, DEFB1, DIXDC1, DPM3, DSP, DUOX2, DYRK3, EFHD1, EFNB2, EGFR, EHF, ELF3, ELF5, ENC1, ENPP2, FAM3C, FARP1, FEZ1, FGFR3, FHOD3,
FLNA, FLNB, FLRT3, FXYD5, FZD6, GABRP, GALNT3, GAS1, GLS, GNAQ, GNAS, GPX1, GRAMD2B, GRN, HES1, HMG20B, HMGB1, HMGB3, HNMT, IL1A, IL1B, INHBA, INSIG2, IPO5, IRS2,
IRX5, ITGA3, JCHAIN, KCNN4, KHDRBS3, KRT14, KRT15, KRT16, KRT17, KRT5, KRT6B, KRT7, KRT81, LAMB3, LAMC2, LEFTY1, LEPR, LGALS1, LGR4, LITAF, LPCAT4, LPL, LSM7, MAMLD1, MDFIC,
MET, MEX3D, MFGE8, MINPP1, MMP12, MMP7, MS4A3, MT1E, MT1G, MT1H, MTMR11, MXRA5, MYB, MYCL, MYO1B, NACC2, NAV2, NES, NFIL3, NIPSNAP2, NPC2, NPTX2, NRIP1, NRP1, NT5E,
NXN, OLFM4, OSBPL1A, P4HA1, PAEP, PAK1, PAK3, PAN2, PAPSS1, PBX3, PDCD4, PDGFRA, PDLIM4, PDZK1IP1, PDZRN3, PEA15, PID1, PKP4, PLAT, PLAU, PLCB3, PLPP3, PNPLA6, POSTN, PPARG,
PRDX2, PRG2, PSAT1, PTGER4, PTGES, RAB38, RARRES1, RASSF4, RBP1, REG1A, RPS4Y1, RTL8C, S100A2, SATB2, SEC23A, SEMA3C, SERPINB6, SFRP1, SGMS1, SHANK2, SIK1, SIRT1, SLAMF7, SLC16A5, SLC19A2,
SLC25A24, SLC25A6, SLC43A3, SMAD4, SNAP25, SORBS2, SORT1, SOSTDC1, SOX11, SOX9, SPATS2L, SPINK1, SPINK4, SPON1, SSR4, SST, ST6GALNAC2, ST6GALNAC5, STK38L, SUN1, SVIL, TACSTD2, TBC1D12, TCF7L2, TCIM,
TDRD7, TGFBR2, TGM2, THAP12, TIMP3, TKTL1, TNC, TNFSF10, TNNT1, TOX3, TPPP3, TPSAB1, TPSB2, TRAPPC3, TRIB2, TSPAN12, TSPO, TST, TUBB6, UGGT2, VEGFA, ZBTB10, ZBTB18
